novobiocin-437
Homo sapiens, Harmonizome dataset CMAP Signatures of Differentially Expressed Genes for Small Molecules

Set type: small molecule perturbation
Association: gene-small molecule associations by differential expression of gene following small molecule perturbation
Measurement: gene expression by microarray

Increased expression (98):
ABHD2, ADAP1, ALDH1A3, ANK3, APC, AQP3, ARR3, ARVCF, ATP5MC2, B9D1, BBOF1, CACNA1I, CADM3, CD44, CDK5RAP2, CIITA, CKB, CLCC1, CLUHP3, CUL4B, DAPK1, DELE1, DNAH3, EIF5B, ENOSF1,
EPX, ESR1, F8, FIP1L1, FLOT1, FUT6, GABRR2, GADD45A, GOSR1, GRM1, GUF1, HFE, HLA-G, HNF1A, HOXB1, HPSE, HTR4, IL1B, INO80B, INPP4A, ITSN1, KLHL9, KRT6B, LARP6, LGALS8,
LINC00574, LLGL2, LPAR1, MAPK3, MBOAT7, MED18, MRPL57, MT4, MYCBP, MYL10, NDRG2, NFKBIL1, ODF2, OR7E156P, PARVA, PAX8, PIN1, PPFIBP1, PPP5C, PRELP, PRKCA, RAB23, RAMP1, RAPGEF3, RASSF8,
RPL35A, RPS6KC1, SHB, SIK3, SLC22A17, SLC35A3, SLC8A1, SMAD6, SNX19, SRRT, SSX2IP, TMEM161A, TNFAIP1, TNFRSF21, TOPORS, TRAF6, TRPA1, TRPM2, TSC22D3, UBE3A, WSB1, ZNF24, ZNF33B

Decreased expression (98):
- ABL2 (ABL proto-oncogene 2, non-receptor tyrosine kinase)
- ACYP2 (acylphosphatase 2)
- AIM2 (absent in melanoma 2)
- ANKRD40 (ankyrin repeat domain 40)
- ARHGEF38 (Rho guanine nucleotide exchange factor 38)
- ATAD2B (ATPase family AAA domain containing 2B)
- BDKRB1 (bradykinin receptor B1)
- BEAN1 (brain expressed associated with NEDD4 1)
- BSG (basigin (Ok blood group))
- C1orf159 (chromosome 1 open reading frame 159)
- CDKL3 (cyclin dependent kinase like 3)
- CENPT (centromere protein T)
- CHRNA9 (cholinergic receptor nicotinic alpha 9 subunit)
- CIDEB (cell death inducing DFFA like effector b)
- CLCA1 (chloride channel accessory 1)
- CLDN17 (claudin 17)
- CLPB (ClpB family mitochondrial disaggregase)
- CNTN1 (contactin 1)
- CORO1A (coronin 1A)
- CORT (cortistatin)
- CPTP (ceramide-1-phosphate transfer protein)
- CRLF2 (cytokine receptor like factor 2)
- CRMP1 (collapsin response mediator protein 1)
- CRYAB (crystallin alpha B)
- CSN2 (casein beta)
- CTNNBIP1 (catenin beta interacting protein 1)
- DMBT1 (deleted in malignant brain tumors 1)
- DYSF (dysferlin)
- EVPL (envoplakin)
- FANCF (FA complementation group F)
- FNDC11 (fibronectin type III domain containing 11)
- FOXC1 (forkhead box C1)
- GATB (glutamyl-tRNA amidotransferase subunit B)
- GDF2 (growth differentiation factor 2)
- GDF3 (growth differentiation factor 3)
- GMEB1 (glucocorticoid modulatory element binding protein 1)
- GP9 (glycoprotein IX platelet)
- GPR27 (G protein-coupled receptor 27)
- GRIP2 (glutamate receptor interacting protein 2)
- HLA-J (major histocompatibility complex, class I, J (pseudogene))
- HSPB7 (heat shock protein family B (small) member 7)
- HTR1E (5-hydroxytryptamine receptor 1E)
- IFNA4 (interferon alpha 4)
- IL36RN (interleukin 36 receptor antagonist)
- IL4R (interleukin 4 receptor)
- KIF13B (kinesin family member 13B)
- KIR2DS1 (killer cell immunoglobulin like receptor, two Ig domains and short cytoplasmic tail 1)
- KLRK1 (killer cell lectin like receptor K1)
- KREMEN2 (kringle containing transmembrane protein 2)
- LEFTY1 (left-right determination factor 1)
- LSM14B (LSM family member 14B)
- LZTR1 (leucine zipper like post translational regulator 1)
- MACO1 (macoilin 1)
- MAP3K14 (mitogen-activated protein kinase kinase kinase 14)
- MCHR1 (melanin concentrating hormone receptor 1)
- MEFV (MEFV innate immunity regulator, pyrin)
- MFHAS1 (multifunctional ROCO family signaling regulator 1)
- MLXIPL (MLX interacting protein like)
- MOB3B (MOB kinase activator 3B)
- MPPED1 (metallophosphoesterase domain containing 1)
- NOL6 (nucleolar protein 6)
- OAS3 (2'-5'-oligoadenylate synthetase 3)
- OLFML2A (olfactomedin like 2A)
- PAX1 (paired box 1)
- PCTP (phosphatidylcholine transfer protein)
- PGAP6 (post-GPI attachment to proteins 6)
- PHKG2 (phosphorylase kinase catalytic subunit gamma 2)
- POMT2 (protein O-mannosyltransferase 2)
- POU5F1B (POU class 5 homeobox 1B)
- PRODH (proline dehydrogenase 1)
- PRRG1 (proline rich and Gla domain 1)
- RGP1 (RGP1 partner of RAB6A GEF complex)
- RNASEL (ribonuclease L)
- RNF121 (ring finger protein 121)
- RNF39 (ring finger protein 39)
- RRH (retinal pigment epithelium-derived rhodopsin homolog)
- SLC34A2 (solute carrier family 34 member 2)
- SLC38A3 (solute carrier family 38 member 3)
- SLC66A1 (solute carrier family 66 member 1)
- SLC66A3 (solute carrier family 66 member 3)
- SLC6A12 (solute carrier family 6 member 12)
- SLC6A3 (solute carrier family 6 member 3)
- SMARCD3 (SWI/SNF related BAF chromatin remodeling complex subunit D3)
- SPEF1 (sperm flagellar and cilia associated 1)
- ST6GALNAC2 (ST6 N-acetylgalactosaminide alpha-2,6-sialyltransferase 2)
- TAF5L (TATA-box binding protein associated factor 5 like)
- TCN1 (transcobalamin 1)
- TFAP4 (transcription factor AP-4)
- THBS2 (thrombospondin 2)
- TIMP2 (TIMP metallopeptidase inhibitor 2)
- TMEM59L (transmembrane protein 59 like)
- TNS2 (tensin 2)
- TSC22D4 (TSC22 domain family member 4)
- TSPAN1 (tetraspanin 1)
- TSSC4 (tumor suppressing subtransferable candidate 4)
- XRCC1 (X-ray repair cross complementing 1)
- ZDHHC8BP (ZDHHC8B, pseudogene)
- ZNF408 (zinc finger protein 408)
